PRKAA2 knockdown 96h MCF7
Homo sapiens, Enrichr library L1000 Kinase and GPCR Perturbations

Set type: genes differentially expressed after knockdown, knockout, mutation or overexpression of the named gene
Resource: https://clue.io/

Up-regulated or higher (300):
POM121L2, IRGQ, OR7E24, LRRC36, KHSRP, ANKRD17, HPS1, MTREX, ZNF573, VRK3, BRD7, ENOX2, SHPK, FBXO24, CROCC, SNRNP35, CYRIB, TGM5, CPT2, RER1, PYCR3, TEX30, ZCCHC4, RUVBL2, UCHL5,
KLHL28, NOS1, TRAF1, PCYT2, MYOD1, YY2, PRPF19, WDR76, HS3ST1, KCNN2, CNTN2, TF, TNK2, MFAP1, MPP3, MST1, NDUFAF1, EFNA5, USP2, TEFM, EFEMP2, RESF1, LINC01711, OR1G1, SNX29,
CXXC1, TOB1, CHRNA2, BTN2A1, ABLIM1, RPL9, EDRF1, RPL24, ZNF692, CNKSR1, RPA4, RPL7A, ZCWPW1, CALCR, ODAD2, LMO7, BAIAP2L2, FAM20B, GCN1, PHLDB1, RNF146, LARS2, CFAP74, SCCPDH, RPS24,
FRG1, RPS3A, POP1, SLC29A3, POLR3E, GBX1, OR7C1, MRPL24, CHAF1A, WNT2B, C1QBP, P4HB, HYDIN, C1orf159, DMWD, ZNF134, APOO, TMEM14B, ARR3, ZNF451, FER, MGC2752, CALML3, PDXK, SDHB,
INE1, MAK, EN2, CTAGE1, LRP2BP, ACO2, PIK3C2A, ZNF276, UNC5C, PPP3CB, ZSCAN32, TULP2, MRPL20, FAAP24, PRRC2A, RANBP9, IKZF2, LIN7C, PCBD1, RPL41, EPB41L5, ZNF787, CLOCK, CD300C, DDX31,
ZNF654, CST8, BRD1, CASP9, MAPK1IP1L, RPGRIP1L, CYCS, IFNA17, PRPF31, POLQ, DAZAP1, ZNF337, TSNAXIP1, KCNQ3, SMG9, NPAS2, RLBP1, SENP5, PAFAH1B2, DNAH7, PI3, PKDREJ, CLCF1, PAM16, GARRE1,
ADRB3, HECTD4, SMG5, IFT56, RAB11FIP1, ARL4D, LAMA1, BRINP2, NABP2, SHTN1, RPL32, TUB, TESK2, RRP1, AIFM1, NSD3, OR7E47P, DHX35, HMGCL, MTCH2, RHCG, RPS16, MRM1, IFT122, ANKRD27,
TBL2, LGALS9, IL36G, MNAT1, TPRKB, METAP2, LRRC40, OCRL, ZNF324B, ATP6V1D, SLC38A10, RPS18, ZBTB48, WDR46, GABRB2, PGK1, DNAI1, FOXJ1, KSR1, MRPS12, TRPV5, MUS81, SEMA3G, FARP2, OR6A2,
CADM1, RPS29, NCAPH2, ASCL3, RPS23, NDUFAB1, CRCP, ABHD18, MIER2, PTCD2, NCF2, HPS6, ACTR5, TAF1, PDHX, RPLP1, ZBTB40, RRN3P1, FUT4, CTSV, ZNF587, MRPS30, AGRP, DSTNP2, NDST2,
CETN1, GGA3, ITGB8, ISG20L2, EVL, FAM107A, MYL10, RBMS2, EIF3I, RPLP0, STAMBP, NTRK3, LIMK1, ATP10A, RPL7, CEACAM3, TMEM209, ERCC1, RAB4B, MDN1, CATSPERZ, PRKCG, SMAD5, DCT, WARS2,
PTPRT, EFR3B, MLYCD, ELL, IQCK, MYO10, RPS4X, TOP3A, RAB4A, MRE11, SYNRG, RPL13, MGRN1, CHML, AP5S1, TNFSF14, ZIC3, PPID, TLX1, RPL37, PRR14L, RYR2, MGAT5, LTN1, HGC6.3,
ADIRF, FAM110D, WRN, TPT1, ECHDC3, MTA2, HNF1B, PLAAT2, DUS2, KRT38, CCDC15, PTDSS2, SLC5A7, IL22, BCAN, SLC67A1-AS, AOC2, DNAH17, UBE2H, RNF185, TCP11, BAG5, MICALL1, MKLN1, RFC1

Down-regulated or lower (300):
POU3F1, NSUN7, EFCAB14, CADPS, MAGOH2P, KRT36, AANAT, PIN1P1, KPNA3, TREX2, OR1E1, FZR1, CYLC2, ENDOU, C1orf35, SLC22A17, ARAP3, OSGIN2, SLC28A2, KRT35, YIPF4, KIR3DL1, SPO11, SEMA3E, KCNJ13,
KNL1, PTH, SLC43A1, AREL1, ABI1, ZMYM5, TBKBP1, CLDN9, PCDHGB6, CLCA3P, IGH, SH2D3A, SLC37A1, LOC100131532, OGG1, LARP4B, PLPPR3, PAWR, RBMY2FP, IST1, NEUROG1, TMOD2, LIME1, ERGIC3, PTK6,
NAA16, CRYBA1, ATP2C2, MSH4, LYPLA2, GNRHR, FADS3, KIN, DCUN1D1, NUFIP1, CD160, LOC1720, INSRR, SENP3, AP2B1, CYP3A4, CHRNB4, SAFB, RFPL1, FABP2, SCN11A, FAM135A, MCM4, GAMT, SEC62,
ACTR1A, GNG13, H1-1, LDLR, DUOX1, NMRK2, TNKS, MAGI1, PPP2R2B, TEX12, GSC2, KLRD1, UBE2A, ZNF234, ZNF334, PROSER1, ATOH1, OTULINL, CHD2, GNG3, MOB4, POU3F4, CD28, LILRB2, MTSS1,
NSMCE4A, GCM2, GADD45GIP1, PBRM1, MAPKAPK5-AS1, TTTY2, PAPOLB, JAK3, HIVEP1, SLC5A1, MYL3, ZNF674, PRDM1, SLC2A4, IL25, SLC4A1AP, PDC, DPH5, RTEL1, UBE3A, ANTXR1, MTHFR, TMEM59, LOC100127886, APLNR,
MAGEB3, GARNL3, PCDHB17P, MNMIP1, TTI2, ARHGEF1, UTF1, KRTAP4-7, PKD2L2, IL12B, ANKRD12, BCAP29, SPATA31C2, ENOPH1, FLJ13224, NPTXR, HNRNPH1, MGC4859, PRDM8, PAIP1, SP3P, CYP3A7, MIA2, ADH6, ZNF142,
ATP1B4, NDOR1, HEXA-AS1, SERPINA4, CACNA1B, DKK2, PYGO1, FDPS, ABCB6, MAP7D3, PGP, CANT1, SIGLEC8, H3C2, PIK3R2, SULT4A1, VEZT, NOX3, USH2A, GAL, LRRC31, DELEC1, HIRA, ABCD2, PBXIP1,
EPM2A, HPR, DGKE, GPR137, TRPM1, SLC25A32, SH2D1A, VENTXP1, RNASEH2A, PTGDR, KIR3DX1, PPARD, RNF2, KIR2DL1, MAPRE3, FGF7, N4BP2L1, FTL, NIN, GNGT1, STAMBPL1, ANTKMT, IFNA1, IFNA8, CHPF,
DHPS, INHBB, AVL9, CAD, KPNA2, PRDM13, OR3A1, UNC93A, LMAN2, CNTNAP2, L3MBTL1, POU4F2, PMCHL1, SLC22A2, IL26, MIS18A, SMARCAL1, SMURF1, PKNOX2, AMELX, NRDE2, H4C2, SQSTM1, RPS13, KIF24,
OR7E87P, ONECUT1, RUNX1, RPS2, KRTAP2-4, RND3, PPP2CB, MCOLN3, UBE2D2, CSTF2, USP14, CCDC144A, KCNJ1, KIF1C, IL5, USP53, THAP10, SMAD2, CCL20, OLAH, RBMXL2, OPRM1, BRINP3, CDH20, ATRAID,
TAS2R7, NTAN1, CPNE6, AP4E1, EMILIN1, TBR1, DSN1, TBC1D29P, NT5C, PNMA2, UBE2I, MYOC, H4C6, ADAMTS20, AFF2, PARD6B, CDKL5, HSPA4, CA5B, SLC7A1, ZNF254, SOX1, CYP3A43, FSCN2, CERNA1,
SBSPON, NECTIN1, MYH14, MOS, ADM2, DOC2B, CYP2U1, DCLRE1A, SMURF2, RAB22A, ZCCHC10, PDE6A, AFM, LMTK2, CHD5, ZNF549, UQCRQ, RAVER2, SNTB2, ARID4B, PHF3, TGDS, CDH1, HECW1, LAG3
